Organism: Homo sapiens
Source: Enrichr library LINCS L1000 Chem Pert
Set type: genes differentially expressed after treatment with a drug or compound
Resource: https://clue.io/

Up-regulated or higher (113):
KBTBD11, EDA, PSMG1, MARS1, CDC14B, C1QA, TMEM230, ATP1A1, CLN3, CCDC85B, ATG9A, H3C3, NOS3, BST2, CREB3L1, ENPP1, FSTL3, ADRA2A, AKAP9, CNOT1, ALOX5AP, NPAS1, DCAF11, CAPN10, TIPARP,
APMAP, KLK3, ANKRD12, PPP1CA, B9D2, IDH3A, ARID5B, HLF, PTPN1, ACO2, DPM2, CRX, RBCK1, CDH8, ANO10, EFCAB14, HTR5A, CLEC4M, CEBPD, ATF1, AQP4, NOSIP, CACNA1I, PPIA, CALHM2,
ARRB2, HLA-DRA, BMP7, KIAA0753, APEH, TALDO1, NVL, CCR9, NRP2, EP300, ASMT, P2RY14, CNPPD1, AFF1, JPT2, AGFG2, IL22RA1, CD7, C2CD5, TANC2, GRB10, CCDC88A, P2RY2, NPHS1, CD81,
SDHAF3, CNOT4, ITGAE, CA14, KCNK5, ALDH1L1, IGFBP1, CASP10, H2BC8, ABCA12, FDPS, EIF3A, CEP43, ANKRD26, ASCL3, CHMP7, CASKIN2, ATP2B1, NEU2, PPFIBP2, EIF4G1, HLTF, AIRIM, UFM1, RFC5,
GLP2R, CNKSR1, DPT, HOMER3, NFIL3, GGA3, CEACAM7, APOE, NOP14-AS1, EPB41L4B, NEDD4L, BTF3P11, CCHCR1

Down-regulated or lower (93):
GRK3, COL5A1, ANGPT2, GFI1B, COA1, LAMP5, GATA2, GTF2A1, ODR4, ATP5MJ, LSR, KXD1, CALML4, HSPH1, C2CD2, ZSCAN5A, BTN3A1, CROCC, ZNHIT6, ACTB, FGF18, TMEM63A, NPPB, ZSCAN2, TIMM17B,
DAXX, PRUNE1, CYP2D6, PSME2, DKC1, DDR1, RPN1, HLA-B, STAT5B, ASB1, GABBR1, CNIH1, BET1, ZSWIM1, GGTLC2, CDC45, GUCA2B, EPHA4, STMN1, CHIC2, CNTLN, ABCA2, CD84, KIAA0319L, BABAM2,
GNL3L, CLINT1, ENOPH1, COL4A6, MAP4K5, MTNAP1, DEGS1, TFDP1, FERMT2, ACTMAP, ABCA3, EXOSC2, CD86, ZNF79, ATP8B4, HROB, DOP1A, BAD, ZSCAN18, GPR25, MELK, ZC2HC1C, IFNA2, RFC2, ANKRD36BP2,
EIF4G1, CIC, CRELD1, P4HA2, GFRA2, ZNF783, ERN1, OXCT1, ZNHIT2, CDKL5, EGFR, INSIG1, ACHE, GPATCH3, PNOC, CD47, ARHGDIB, AOX1

Gene set: CPC011 PC3 24H-methotrexate-10.0
